Organism: Homo sapiens
Source: Harmonizome dataset Tahoe Therapeutics Tahoe 100M Perturbation Atlas
Set type: drug perturbation
Association: gene-drug perturbation associations by differential expression of gene following drug perturbation
Measurement: gene expression by RNA-seq

Increased expression (100):
TGFBI, HSP90B1, GBE1, PLOD2, PRELID2, HSPA5, FNDC3B, ZBTB20, FAM13A, KYNU, TIMP3, ZSWIM6, COG6, TTC3, CANX, CXCL8, FNIP1, EFNA5, GSE1, HIVEP2, AKAP9, IL6, HLA-A, SEC24D, MBNL2,
INTS6, ANKHD1, ZCCHC7, PDLIM5, SP100, FTH1, WWOX, FBXL7, FOSL1, FN1, RARS1, ASAP2, ERC2, ATXN1, MCL1, EXT1, ABL2, CRIM1, ZBTB38, USO1, MAF, ZNF638, UBR5, PTPRM, GLRX,
HSP90AA1, PRKCA, DDX17, WNT5A, AGAP1, YEATS2, IGFBP3, MPZ, P4HB, TMED5, DNAJA1, BASP1, IL6ST, ZNF148, RPL9, PRKCE, MYO1E, SYNJ2, PALM2AKAP2, BCAS3, UBE2D3, NCOR2, EGFR, WNK1, ATXN7,
TNIP1, IRAK2, METTL15, NRXN3, SPTY2D1, PTGS2, RAD51B, SOX5, JAK1, SDCCAG8, MICAL2, MSN, TFPI2, ELP2, STX12, ELP4, WASL, KIAA1328, UMAD1, RBCK1, CMIP, PGM3, PARP14, MTERF1, HDAC9

Decreased expression (100):
COL6A3 TMSB10 GAPDH SPARC COL1A2 HYCC1 LOX HLA-B ZC3HAV1 RTN4 LOC112694756 ERO1A F3 ITGB1 VIM PSD3 NDRG1 ELL2 COL1A1 CADM1 SETD5 SERPINE2 HLA-C LOXL2 SPAG9
CDK6 RRBP1 MT1X RLF GARS1 PHLDA1 KLF7 SRPK2 CAV1 COL6A2 MAP1B ANKRD12 TAPBP ARRDC3 ELF2 CALU MAP4 RPL35A PKM PTPN1 RNF145 TPI1 USP34 MT2A RBM25
PTMA RAP1B CLTC ITGA5 IGF2BP3 LUC7L2 TAGLN2 ESCO1 CHD1 RABGEF1 GPCPD1 CTSB H3-3B SCARB2 MARCHF6 CUL3 OGA P4HA1 SDC4 LDHA LUC7L3 MYOF TPM1 UGCG S100A9
SCAF11 ITCH NRP1 SLC4A7 KIF1B SYNPO RAD21 COL6A1 EIF5B PICALM SCFD2 UBC DDX5 MARCHF7 MDM2 KMT2C REV3L PAG1 FLOT1 P4HA2 BRWD3 PPP6R3 PTPRA USP9X TMEM87A

Gene set: Bergenin_SW 1088
Bergenin perturbation in SW 1088 cell line (Tahoe Therapeutics)
